Organism: Homo sapiens
Source: Enrichr library Proteomics Drug Atlas 2023
Set type: proteins whose abundance changes after treatment with a compound
Resource: https://www.nature.com/articles/s41587-022-01539-0

Up-regulated or higher (147):
- ENTPD2 (ectonucleoside triphosphate diphosphohydrolase 2)
- MZT2B (mitotic spindle organizing protein 2B)
- KLF3 (KLF transcription factor 3)
- DENND4A (DENN domain containing 4A)
- FTSJ1 (FtsJ RNA 2'-O-methyltransferase 1)
- PTPRD (protein tyrosine phosphatase receptor type D)
- PDGFC (platelet derived growth factor C)
- CCNE2 (cyclin E2)
- ZC4H2 (zinc finger C4H2-type containing)
- PTTG1IP (PTTG1 interacting protein)
- RPL7A (ribosomal protein L7a)
- PEBP1 (phosphatidylethanolamine binding protein 1)
- LAMB2 (laminin subunit beta 2)
- DOLK (dolichol kinase)
- ALK (ALK receptor tyrosine kinase)
- SEC24D (SEC24 homolog D, COPII component)
- ALG12 (ALG12 alpha-1,6-mannosyltransferase)
- CCDC158 (coiled-coil domain containing 158)
- TRIML2 (tripartite motif family like 2)
- RPS25 (ribosomal protein S25)
- ZNF503 (zinc finger protein 503)
- CEMIP (cell migration inducing hyaluronidase 1)
- PDLIM3 (PDZ and LIM domain 3)
- TMED3 (transmembrane p24 trafficking protein 3)
- PPIA (peptidylprolyl isomerase A)
- FGFR2 (fibroblast growth factor receptor 2)
- MKX (mohawk homeobox)
- HNRNPU (heterogeneous nuclear ribonucleoprotein U)
- ORC1 (origin recognition complex subunit 1)
- TTC14 (tetratricopeptide repeat domain 14)
- MARCKS (myristoylated alanine rich protein kinase C substrate)
- MPV17L2 (MPV17 mitochondrial inner membrane protein like 2)
- ASF1B (anti-silencing function 1B histone chaperone)
- CBX3 (chromobox 3)
- TSPAN3 (tetraspanin 3)
- ATAT1 (alpha tubulin acetyltransferase 1)
- CD63 (CD63 molecule)
- TNS3 (tensin 3)
- DHRS11 (dehydrogenase/reductase 11)
- EHF (ETS homologous factor)
- MSX2 (msh homeobox 2)
- CCN3 (cellular communication network factor 3)
- PHLDA3 (pleckstrin homology like domain family A member 3)
- ATF3 (activating transcription factor 3)
- ZNF385A (zinc finger protein 385A)
- TTPA (alpha tocopherol transfer protein)
- CCNQ (cyclin Q)
- SGCE (sarcoglycan epsilon)
- ELF3 (E74 like ETS transcription factor 3)
- TFAP2C (transcription factor AP-2 gamma)
- PAAF1 (proteasomal ATPase associated factor 1)
- PRDX1 (peroxiredoxin 1)
- SP100 (SP100 nuclear body protein)
- CDKN1A (cyclin dependent kinase inhibitor 1A)
- FRS2 (fibroblast growth factor receptor substrate 2)
- SAMD12 (sterile alpha motif domain containing 12)
- MSX1 (msh homeobox 1)
- CFL1 (cofilin 1)
- ALDH1A2 (aldehyde dehydrogenase 1 family member A2)
- CYP1A1 (cytochrome P450 family 1 subfamily A member 1)
- GALNT5 (polypeptide N-acetylgalactosaminyltransferase 5)
- MAP1B (microtubule associated protein 1B)
- DALRD3 (DALR anticodon binding domain containing 3)
- GREB1 (growth regulating estrogen receptor binding 1)
- DDIT4 (DNA damage inducible transcript 4)
- AP1S2 (adaptor related protein complex 1 subunit sigma 2)
- ARVCF (ARVCF delta catenin family member)
- ZNF827 (zinc finger protein 827)
- ADAMTS7 (ADAM metallopeptidase with thrombospondin type 1 motif 7)
- RETSAT (retinol saturase)
- OPLAH (5-oxoprolinase, ATP-hydrolysing)
- C7 (complement C7)
- TUBB (tubulin beta class I)
- RASAL1 (RAS protein activator like 1)
- HSPG2 (heparan sulfate proteoglycan 2)
- CDC37 (cell division cycle 37, HSP90 cochaperone)
- EXPH5 (exophilin 5)
- CETN1 (centrin 1)
- SCARA3 (scavenger receptor class A member 3)
- RHOB (ras homolog family member B)
- NOTCH3 (notch receptor 3)
- NEBL (nebulette)
- RPL26 (ribosomal protein L26)
- FKBP1A (FKBP prolyl isomerase 1A)
- NOP16 (NOP16 nucleolar protein)
- EXD2 (exonuclease 3'-5' domain containing 2)
- AJUBA (ajuba LIM protein)
- AMOT (angiomotin)
- ASIC1 (acid sensing ion channel subunit 1)
- RNF17 (ring finger protein 17)
- RPL27 (ribosomal protein L27)
- CDK6 (cyclin dependent kinase 6)
- ABCF1 (ATP binding cassette subfamily F member 1)
- NDRG2 (NDRG family member 2)
- P4HA2 (prolyl 4-hydroxylase subunit alpha 2)
- ADGRL1 (adhesion G protein-coupled receptor L1)
- PCBP4 (poly(rC) binding protein 4)
- FBXL6 (F-box and leucine rich repeat protein 6)
- PCSK9 (proprotein convertase subtilisin/kexin type 9)
- NADSYN1 (NAD synthetase 1)
- PLPP2 (phospholipid phosphatase 2)
- DUSP22 (dual specificity phosphatase 22)
- MT1X (metallothionein 1X)
- SUSD1 (sushi domain containing 1)
- MAST2 (microtubule associated serine/threonine kinase 2)
- MAN1A1 (mannosidase alpha class 1A member 1)
- SYTL2 (synaptotagmin like 2)
- PRELID1 (PRELI domain containing 1)
- LRPAP1 (LDL receptor related protein associated protein 1)
- L1CAM (L1 cell adhesion molecule)
- TRIM21 (tripartite motif containing 21)
- PDE5A (phosphodiesterase 5A)
- PML (PML nuclear body scaffold)
- TMC4 (transmembrane channel like 4)
- MAST1 (microtubule associated serine/threonine kinase 1)
- ARID5B (AT-rich interaction domain 5B)
- ESPN (espin)
- S100A4 (S100 calcium binding protein A4)
- ADGRG1 (adhesion G protein-coupled receptor G1)
- KDF1 (keratinocyte differentiation factor 1)
- GATA2 (GATA binding protein 2)
- PARK7 (Parkinsonism associated deglycase)
- TFAP2A (transcription factor AP-2 alpha)
- KLF13 (KLF transcription factor 13)
- CMTM4 (CKLF like MARVEL transmembrane domain containing 4)
- RBP1 (retinol binding protein 1)
- GSTP1 (glutathione S-transferase pi 1)
- ADAT3 (adenosine deaminase tRNA specific 3)
- WDR6 (WD repeat domain 6)
- MARCKSL1 (MARCKS like 1)
- ALDH1A3 (aldehyde dehydrogenase 1 family member A3)
- ZNF28 (zinc finger protein 28)
- GMCL2 (germ cell-less 2, spermatogenesis associated)
- S100A6 (S100 calcium binding protein A6)
- GLI2 (GLI family zinc finger 2)
- MBP (myelin basic protein)
- RHOA (ras homolog family member A)
- SLC25A29 (solute carrier family 25 member 29)
- CCDC82 (coiled-coil domain containing 82)
- F2RL1 (F2R like trypsin receptor 1)
- TRAF3IP2 (TRAF3 interacting protein 2)
- PLD3 (phospholipase D family member 3)
- KANK2 (KN motif and ankyrin repeat domains 2)
- CLTCL1 (clathrin heavy chain like 1)
- FAM133B (family with sequence similarity 133 member B)
- DHFR (dihydrofolate reductase)
- MLXIPL (MLX interacting protein like)

Down-regulated or lower (146):
ABHD4, AHR, AMPD1, APOBEC3B, APOBEC3D, ARHGEF35, ARHGEF4, ATG13, AXL, B4GALT2, BCAR3, BORA, BRWD1, CALCOCO1, CCNDBP1, CDC25C, CDC6, CENPO, CEP44, CEP97, CFAP36, CLDN3, CNTNAP3, COQ8A, CORO2B,
CPEB4, CPTP, CRIM1, CRIPT, CST6, CTNNAL1, CTSL, CYP24A1, DGKD, DIP2B, DKK1, DTWD2, DUOX1, DUSP4, DUSP5, DUSP6, EAPP, EGR1, EID2, ELFN1, ELFN2, ENC1, EPS8, ERRFI1, F3,
F8, FAM3C, FOSB, FTL, GJB3, GPRC5A, GPRC5B, GRAMD2A, GRB7, GRHL1, HNRNPK, HS3ST1, IFITM3, IFT43, IKZF5, IRS1, ITGA6, JUNB, KMT2B, LINS1, LRP12, LZTFL1, MAGI1, MEGF6, METTL6,
MKLN1, MLPH, MRPL30, MT2A, MTRR, MYT1L, NAB2, NOS1AP, NRP1, NT5E, ONECUT3, PAH, PDE4B, PHLDA2, PLA2G12A, PLAUR, PNPLA2, PPP1R2B, PRKCA, PRKCB, PRKCD, PRKCE, PRKCQ, PTBP1, RANBP17,
RASA3, RB1CC1, RIPK4, RNF135, RPGR, RPS6KA5, RTN2, RYK, SEC14L1, SERPINB8, SERPINE1, SGMS2, SH3RF1, SIPA1L2, SLC20A1, SLC26A2, SLC41A3, SLC7A2, SMG9, SP110, SPRY4, STX1A, SYTL3, TACSTD2, TBC1D8,
TCAIM, TIAM1, TNFRSF12A, TNFRSF6B, TNS4, TPK1, TRAK2, TSPAN9, UNC13C, UNKL, UPP1, VSIR, WBP2, WDR35, WDR45, WNT16, ZMYND19, ZNF12, ZNF646, ZNF740, ZRANB1

Gene list: Sotrastaurin
